Organism: Homo sapiens
Source: Enrichr library LINCS L1000 Chem Pert
Set type: genes differentially expressed after treatment with a drug or compound
Resource: https://clue.io/

Up-regulated or higher (36):
ADH5 ADSL AKT1 APC2 ARHGEF3 BIRC2 C5 CCDC144A CDKN2D CEP72 DKK3 DPT ERAL1 FLJ42627 GAPDH GHR GRN HSD17B11 KCNQ2 LOC220594 LSM14A NKAPD1 NPEPL1 NPM3 NPR2
PLCE1 PLS1 PPFIBP2 PRY RETSAT RREB1 STX1A TANK TLCD3A UBE2C ZNF148

Down-regulated or lower (23):
- SESN1 (sestrin 1)
- LYRM1 (LYR motif containing 1)
- HROB (homologous recombination factor with OB-fold)
- PTPN1 (protein tyrosine phosphatase non-receptor type 1)
- CIB2 (calcium and integrin binding family member 2)
- C2CD2 (C2 calcium dependent domain containing 2)
- DAXX (death domain associated protein)
- PHGDH (phosphoglycerate dehydrogenase)
- MELK (maternal embryonic leucine zipper kinase)
- CD86 (CD86 molecule)
- WDR26 (WD repeat domain 26)
- HSPH1 (heat shock protein family H (Hsp110) member 1)
- EGFR (epidermal growth factor receptor)
- AMDHD2 (amidohydrolase domain containing 2)
- LSR (lipolysis stimulated lipoprotein receptor)
- EML3 (EMAP like 3)
- FBXO38 (F-box protein 38)
- OXCT1 (3-oxoacid CoA-transferase 1)
- APPBP2 (amyloid beta precursor protein binding protein 2)
- ZNF586 (zinc finger protein 586)
- ABCD1 (ATP binding cassette subfamily D member 1)
- ANK2 (ankyrin 2)
- QTMAN (queuosine-tRNA mannosyltransferase)

Gene set: CPC016 A375 6H-hinokitiol-10.0
